Set: Vidofludimus
Species: Homo sapiens
Database: Enrichr library Proteomics Drug Atlas 2023
Set type: proteins whose abundance changes after treatment with a compound
Resource: https://www.nature.com/articles/s41587-022-01539-0

Up-regulated or higher (145):
- ABCB6 (ATP binding cassette subfamily B member 6 (LAN blood group))
- ABCC5 (ATP binding cassette subfamily C member 5)
- ADGRG1 (adhesion G protein-coupled receptor G1)
- ALS2CL (ALS2 C-terminal like)
- ANLN (anillin, actin binding protein)
- APBB1 (amyloid beta precursor protein binding family B member 1)
- APOBEC3B (apolipoprotein B mRNA editing enzyme catalytic subunit 3B)
- APOBEC3C (apolipoprotein B mRNA editing enzyme catalytic subunit 3C)
- ARG2 (arginase 2)
- ARVCF (ARVCF delta catenin family member)
- ASIC1 (acid sensing ion channel subunit 1)
- ATF3 (activating transcription factor 3)
- B3GNT3 (UDP-GlcNAc:betaGal beta-1,3-N-acetylglucosaminyltransferase 3)
- BAX (BCL2 associated X, apoptosis regulator)
- BCAR3 (BCAR3 adaptor protein, NSP family member)
- CAMK1 (calcium/calmodulin dependent protein kinase I)
- CCN1 (cellular communication network factor 1)
- CCND1 (cyclin D1)
- CCND3 (cyclin D3)
- CCNE1 (cyclin E1)
- CDCA5 (cell division cycle associated 5)
- CDKN1A (cyclin dependent kinase inhibitor 1A)
- CKAP2 (cytoskeleton associated protein 2)
- CKAP2L (cytoskeleton associated protein 2L)
- CLSPN (claspin)
- CPA4 (carboxypeptidase A4)
- CRTC1 (CREB regulated transcription coactivator 1)
- CRYM (crystallin mu)
- CSRP2 (cysteine and glycine rich protein 2)
- DCP1B (decapping mRNA 1B)
- DDB2 (damage specific DNA binding protein 2)
- DGKA (diacylglycerol kinase alpha)
- DNAJB5 (DnaJ heat shock protein family (Hsp40) member B5)
- DUSP14 (dual specificity phosphatase 14)
- E2F7 (E2F transcription factor 7)
- ELK3 (ETS transcription factor ELK3)
- ENC1 (ectodermal-neural cortex 1)
- EPB41L5 (erythrocyte membrane protein band 4.1 like 5)
- EPN3 (epsin 3)
- EPS8L2 (EPS8 signaling adaptor L2)
- ETNK2 (ethanolamine kinase 2)
- F3 (coagulation factor III, tissue factor)
- FAS (Fas cell surface death receptor)
- FBRSL1 (fibrosin like 1)
- FBXL18 (F-box and leucine rich repeat protein 18)
- FDXR (ferredoxin reductase)
- FHL2 (four and a half LIM domains 2)
- FOSL2 (FOS like 2, AP-1 transcription factor subunit)
- FOXM1 (forkhead box M1)
- GALNT11 (polypeptide N-acetylgalactosaminyltransferase 11)
- GALNT5 (polypeptide N-acetylgalactosaminyltransferase 5)
- GCH1 (GTP cyclohydrolase 1)
- GCNT1 (glucosaminyl (N-acetyl) transferase 1)
- GLUL (glutamate-ammonia ligase)
- GPC1 (glypican 1)
- GPRIN1 (G protein regulated inducer of neurite outgrowth 1)
- GPSM1 (G protein signaling modulator 1)
- GTSE1 (G2 and S-phase expressed 1)
- HLA-F (major histocompatibility complex, class I, F)
- HOXB4 (homeobox B4)
- HSH2D (hematopoietic SH2 domain containing)
- IGFBP6 (insulin like growth factor binding protein 6)
- IKBIP (IKBKB interacting protein)
- IQCJ-SCHIP1 (IQCJ-SCHIP1 readthrough)
- ITPKA (inositol-trisphosphate 3-kinase A)
- KLHL12 (kelch like family member 12)
- LAMA3 (laminin subunit alpha 3)
- LAMB2 (laminin subunit beta 2)
- LAMB3 (laminin subunit beta 3)
- LAMC2 (laminin subunit gamma 2)
- LCOR (ligand dependent nuclear receptor corepressor)
- MACC1 (MET transcriptional regulator MACC1)
- MATR3 (matrin 3)
- MDM2 (MDM2 proto-oncogene)
- METTL8 (methyltransferase 8, tRNA N3-cytidine)
- MYBL1 (MYB proto-oncogene like 1)
- NCKIPSD (NCK interacting protein with SH3 domain)
- NME6 (NME/NM23 nucleoside diphosphate kinase 6)
- NTPCR (nucleoside-triphosphatase, cancer-related)
- NUDT14 (nudix hydrolase 14)
- OASL (2'-5'-oligoadenylate synthetase like)
- PARP8 (poly(ADP-ribose) polymerase family member 8)
- PDLIM2 (PDZ and LIM domain 2)
- PHLDA3 (pleckstrin homology like domain family A member 3)
- PJA1 (praja ring finger ubiquitin ligase 1)
- PLCD1 (phospholipase C delta 1)
- PLEC (plectin)
- PLIN2 (perilipin 2)
- POLH (DNA polymerase eta)
- PPM1D (protein phosphatase, Mg2+/Mn2+ dependent 1D)
- PSTPIP2 (proline-serine-threonine phosphatase interacting protein 2)
- RAET1G (retinoic acid early transcript 1G)
- RFTN1 (raftlin, lipid raft linker 1)
- RGS19 (regulator of G protein signaling 19)
- RINL (Ras and Rab interactor like)
- RRM2 (ribonucleotide reductase regulatory subunit M2)
- RRM2B (ribonucleotide reductase regulatory TP53 inducible subunit M2B)
- RRN3 (RNA polymerase I transcription factor RRN3)
- RTL8C (retrotransposon Gag like 8C)
- SDC1 (syndecan 1)
- SDC4 (syndecan 4)
- SEMA7A (semaphorin 7A (JohnMiltonHagen blood group))
- SERPINB5 (serpin family B member 5)
- SESN1 (sestrin 1)
- SFN (stratifin)
- SGO1 (shugoshin 1)
- SLC12A4 (solute carrier family 12 member 4)
- SLC25A4 (solute carrier family 25 member 4)
- SLC27A3 (solute carrier family 27 member 3)
- SLC39A3 (solute carrier family 39 member 3)
- SLC4A11 (solute carrier family 4 member 11)
- SLC5A3 (solute carrier family 5 member 3)
- SMTN (smoothelin)
- SPAG7 (sperm associated antigen 7)
- STK17A (serine/threonine kinase 17a)
- SYN2 (synapsin II)
- SYTL1 (synaptotagmin like 1)
- SYTL3 (synaptotagmin like 3)
- TACC3 (transforming acidic coiled-coil containing protein 3)
- TAGLN (transgelin)
- TAP1 (transporter 1, ATP binding cassette subfamily B member)
- TBC1D2 (TBC1 domain family member 2)
- TBX3 (T-box transcription factor 3)
- TIGAR (TP53 induced glycolysis regulatory phosphatase)
- TK1 (thymidine kinase 1)
- TNFRSF10B (TNF receptor superfamily member 10b)
- TNNC2 (troponin C2, fast skeletal type)
- TOB1 (transducer of ERBB2, 1)
- TP53 (tumor protein p53)
- TP53I11 (tumor protein p53 inducible protein 11)
- TP53I3 (tumor protein p53 inducible protein 3)
- TP73 (tumor protein p73)
- TPX2 (TPX2 microtubule nucleation factor)
- TRMT2B (tRNA methyltransferase 2B)
- TROAP (trophinin associated protein)
- TSKU (tsukushi, small leucine rich proteoglycan)
- TSPOAP1 (TSPO associated protein 1)
- TUT1 (terminal uridylyl transferase 1, U6 snRNA-specific)
- UPP1 (uridine phosphorylase 1)
- WASHC3 (WASH complex subunit 3)
- WHAMM (WASP homolog associated with actin, golgi membranes and microtubules)
- WNT10B (Wnt family member 10B)
- ZNF503 (zinc finger protein 503)
- ZNF548 (zinc finger protein 548)
- ZNF600 (zinc finger protein 600)

Down-regulated or lower (143):
ABCA13, ABCC9, ADCY10, AKIRIN2, ALK, AMD1, AZIN1, BAG4, BMS1, BPTF, BRD7, BRIX1, BRWD3, CACNA2D2, CADPS, CBX6, CCDC137, CCDC170, CCDC18, CCDC59, CDC25B, CDC6, CDT1, DCAF13, DDX24,
DDX27, DDX49, DDX52, DDX54, DDX56, DIMT1, DNTTIP2, DUSP6, E2F3, EBNA1BP2, ELAC1, ENTPD7, EREG, EVI5L, FAM111A, FAM193B, FAM89A, FBXL17, FCF1, FYTTD1, G2E3, GAS2L3, GGACT, GNB1L, GNL2,
GNL3, H1-2, HEXIM2, HSCB, ID1, IMMP2L, ING2, INPP5J, KCTD20, KLF10, KLHDC3, KMT2B, KMT5A, LRP11, LTV1, MAGEF1, MAP2K5, MCL1, MCM10, MEX3C, MIEF1, MYH3, NECTIN3, NIFK, NOL7,
NOP16, NOP53, NOVA2, NSA2, ODC1, ORC1, OSMR, PDCD11, PDE4B, PLEKHH1, PNO1, POLR1D, PPP1R10, PSRC1, PUM3, R3HDM4, RAP1B, RBM34, RGPD8, RHBDD1, RHOBTB3, RIOK2, RNF149, RPF1, RPL22L1,
RPL7L1, RPP21, RPS19BP1, RPS4Y1, RRP12, RRP36, RSL1D1, SH3YL1, SLC35F3, SLC38A2, SLC7A11, SMAD3, SREBF1, SRFBP1, SURF6, TGDS, TIGD5, TMEM200A, TMEM87B, TNFRSF12A, TRAIP, TRPM7, TTC8, USP19, UTP11,
UTP14A, UTP14C, UTP18, UTP6, WDR46, WDR74, WSB1, ZC3H3, ZCCHC14, ZCCHC9, ZKSCAN2, ZNF367, ZNF414, ZNF417, ZNF430, ZNF451, ZNF7, ZNF770
